Organism: Homo sapiens
Source: Harmonizome dataset LINCS L1000 CMAP CRISPR Knockout Consensus Signatures
Set type: gene perturbation
Association: gene-gene associations by differential expression of gene A following perturbation of gene B
Measurement: gene expression by L1000 assay

Increased expression (250):
SSBP2, ADIRF, TMT1A, PLAAT3, ENPP2, HOXC6, FBXO11, BMP4, SPC25, CTSZ, CFD, SAP30, KRT8, UCP2, SLC3A1, FGFR1, TOB1, OIP5, MAT2A, BST2, GRB14, NAT1, CA2, HOXB6, EPHX1,
RNASE1, FBXO21, HOXC10, HOXB7, CFH, NID1, HHEX, RGS5, BRD4, FBXO5, KRT18, MAGEA12, TM4SF4, PLK1, MYBL2, KRAS, CDC20, SF3A2, PKP2, CD40, HSPB1, MDK, PBX1, SPINK1, SLC6A8,
MT1X, MT1H, EPS8, INSR, CRIP1, ESR1, ISYNA1, MGP, ADH1B, G0S2, AKR1C3, ZFP36L1, PIR, DNAJA3, SST, AGRN, MT1G, DHRS2, CLU, PLA1A, NDC80, PLIN2, LSM5, MYL9, NEK2,
HMGN3, SULT1A1, C7, RPP38, CITED2, CDC42BPB, CPT1A, ESPL1, RGS13, HERC5, VEGFB, TRIM28, CNOT2, LYZ, GNA11, FGFR2, LAMP5, PLXNB2, ADGRG2, HNRNPA1, AMIGO2, GTSE1, ARG2, RAD51AP1, E2F8,
HAPLN1, HMGN5, DCPH1, LRRFIP1, SLC29A1, CEBPA, SLC38A1, PCK1, NPY1R, PTGER3, RNF115, VWF, PBLD, NMU, GATM, LIN28A, MYO5C, IL1R1, FOXF1, SOX13, ENPEP, TCEAL2, MT1HL1, NTS, THOC6,
SLC7A8, ANPEP, CPB1, PPARG, CAV1, RNF38, PIK3C2B, PLPP3, SLC37A4, MT1E, CRIP2, SMS, CDKN2C, TSPAN13, SLC39A8, TPM2, ANXA4, AOC3, KIF14, RAB21, NR5A2, HYOU1, H1-2, TGIF1, MCAM,
HNRNPD, ALPL, TMSB15A, MAGEA3, DCXR, WTAP, TMEM106B, APOA1, MED28, FASTKD3, ARNT2, TENT4A, CDCA3, FOXM1, MATN2, TCL1A, AZF1, ZHX2, APLP1, MDFIC, NFIC, PLEKHF2, RARA, MYRF, HELLS,
FADS3, SPAG5, ADIPOQ, USP13, SDC4, EGLN3, CBX6, NIT1, RNPS1, NCAPG, QKI, GBA1LP, ZBTB18, APOB, RAB20, CBS, PARPBP, EFCAB11, CPM, APOC3, SELENOP, EIF4G1, RNF19B, ALDOB, PTGIS,
ETNK1, MNAT1, SYBU, CHKB, GPX4, SF3B4, APIP, GAB2, BCL7B, THAP11, AKAP8, CORO1B, WASF1, KANK2, DEPTOR, CDKN1B, FANCI, GYG2, UGT2A3, PDE2A, LAMP1, TK1, ZNF281, HNRNPM, ZNF217,
ING2, GUSB, HMGB1, ZBTB16, MELK, HS2ST1, SLC19A2, PLVAP, HADHA, SAC3D1, YEATS4, KIF18A, CCK, FAM13A, SUV39H1, HSD11B1, INHBE, TESK1, CTSC, UBE2I, SLC30A1, CDC45, ENOPH1, ANKRD11, MID1IP1

Decreased expression (250):
LTF, S100A8, CXCL8, S100A9, PI3, XPO7, MAP7, KRT5, FABP7, KRT6A, ALOX5AP, BASP1, S100A7, LCN2, COG7, ADO, CEMIP, TARP, TRIM29, KRT14, CX3CR1, AQP3, KRT6B, HMGCS1, HOPX,
PERP, KRT15, TACSTD2, IKBKE, CHI3L2, PDZK1IP1, GNAS, KRT17, NPIPB3, PKP1, MYBPC1, SLPI, IL32, NAMPT, FABP5, DSP, IFI27, SPRR1B, ABLIM1, CSTA, BBOX1, AMACR, KLK11, NEBL, RARRES1,
LYPD3, MARCKS, IL1RN, CEACAM1, CST7, GZMA, KLK10, KRT16, TM4SF1, INHBA, SERPINB4, CXCL1, TNFSF10, ITGAM, FGF1, NFATC3, RGS10, SPOCK2, DDX11, IRS2, TNFAIP3, EMP1, CXCL5, BCL2A1, SERPINB5,
TCN1, CD59, WIPI1, SLC2A5, COG5, SPARC, NRCAM, TARBP1, GABRP, KRT13, FAM30A, PADI2, HLA-DQA1, ANXA6, SFRP4, FXYD3, GSTA4, MMP7, MSMB, MBOAT2, SLC15A2, CEACAM6, SERPINB3, FGFBP1, RNF167,
ZIC1, TEX10, SERPINB2, PRF1, LXN, FCGR3B, SLA, ANOS1, ABCA1, TRIM16, MMP8, GZMH, CXCL12, HTRA1, TCIM, NMRK1, TMEM45A, S100A14, PDLIM2, ARL6IP5, EGR2, CALML3, FOXC1, DSG3, GPRC5A,
ABHD2, ITGB2, THBS2, RALB, MNDA, PTGER4, SPRR2B, GZMK, SPRR3, FBLN5, FYB1, CLCA2, CLTB, CEACAM5, CTSD, SIK1, SERPINB6, LRRN3, SLC5A6, MYO1B, POPDC3, FPR1, SIRPA, PDE4B, PARD3,
SCEL, FN1, SLC6A14, MLLT3, MXRA5, PCYOX1L, DNAJC7, QPCT, KLK13, ECM1, RHCG, TTN, CKAP4, LY6D, ASXL2, CSRP2, CRYAB, PROM1, PTPN7, AK1, CD3D, PHLDA2, DSC2, RNF125, PLXNC1,
SPRR1A, TCAF1, PGGHG, FGR, LPAR1, PCNA, CD8A, GLRB, TAL1, ATP2B4, SLC39A6, CXCL13, ATP6V1B2, MMP12, TGM2, BIN2, AP1S1, FMO1, CEL, ANXA3, VCAN, CLDN8, TNC, SEMA4D, BPI,
NDRG4, BTN3A1, STAC, NCF2, MSMO1, PRKCA, MYH10, FKBP11, GBP1, PDE4D, IRF6, COBL, NKG7, TIMP3, CTSK, KLK12, TNIK, MYO1F, WIPF1, LAMB1, MRPS16, PLAUR, GPM6B, LCP2, TMEM158,
SLC2A1, BEX3, AKT3, KLK7, PNMA2, TSPO, ABAT, CAPN3, CCL5, KLRK1, EDEM3, RAB6B, TFF1, ITGA6, CLEC5A, ACTA2, DNAJC12, LYST, CREB3L2, ERMP1, SERPINE2, LIMCH1, MCL1, SEC14L2, C3

Gene list: H6PD
hexose-6-phosphate dehydrogenase (glucose 1-dehydrogenase). There are 2 forms of glucose-6-phosphate dehydrogenase. G form is X-linked and H form, encoded by this gene, is autosomally linked. This H form shows activity with other hexose-6-phosphates, especially galactose-6-phosphate, whereas the G form is specific for glucose-6-phosphate. Both forms are present in most tissues, but H form is not found in red cells. [provided by RefSeq, Jul 2008] (NCBI Entrez Gene Database, 9563)
Link: https://ncbi.nlm.nih.gov/gene/9563
